EMD-84
Homo sapiens, Enrichr library LINCS L1000 Chem Pert Consensus Sigs

Set type: genes differentially expressed after treatment with a drug or compound
Resource: https://maayanlab.cloud/sigcom-lincs/#/Download

Up-regulated or higher (244):
A2M, ABL1, ACTA2, ADGRA3, AGAP1, AHCYL2, AK1, AKAP1, AKAP12, ALDH1A3, ALDH3A2, ALPK3, AOC1, APOLD1, ASPH, ASRGL1, ATP1A2, ATP1B3, AUTS2, B3GNT2, B4GALT6, BCL2A1, BIN1, BMP2, BTK,
C1QBP, CANT1, CASP2, CCL20, CCND1, CD177, CD200, CD248, CD34, CD52, CD9, CEACAM1, CEACAM5, CEACAM6, CELF2, CIT, CKB, CLDN10, CLEC11A, CLEC2B, CLEC3B, CNN1, COL1A2, COL3A1, COL6A1,
COL6A2, COL6A3, COL9A3, COLEC12, COX7A1, CPA3, CPM, CRLF1, CSNK1E, CTDSPL, CTSZ, CYCS, DCHS1, DCUN1D4, DDAH1, DDR2, DDX3Y, DEPP1, DHRS3, DHRS9, DKK3, DLK1, DPYSL3, EFEMP2, EFNB2,
EIF1AY, EIF4A3, ELN, EMP1, EMP2, ENTPD6, ERG, FABP5, FABP7, FAR2, FBLN1, FCGRT, FHL1, FMO2, FOXK2, FRZB, FST, FXYD6, GALNT11, GALNT12, GGA1, GGCT, GINS2, GJA1, GLO1,
GMDS, GPC3, GPM6B, GPX1, GPX3, GPX4, GUCY1A1, HAS2, HAT1, HEY1, HLA-DPA1, HLA-DPB1, HLA-DQA1, HMGB2, HNRNPAB, HOPX, HOXA5, HPGD, HPGDS, ICAM2, ID4, IGFBP6, IMPA2, INPP5F, ITGA6,
ITGAE, ITM2A, KDM5D, KIF20A, KIF5C, KLF9, LAMA4, LEFTY1, LGALS3BP, LPL, LRRC8B, LTA4H, LTBP1, LUM, MAFF, MALL, MAP2K6, MCAM, MCTP1, MDK, MEF2C, MFAP2, MFAP4, MGLL, MGP,
MLF1, MRPL23, MS4A12, MXRA8, MYH11, NBL1, NCK1, NDN, NES, NID1, NRIP3, NRN1, OAS1, OSBPL1A, PAK1IP1, PAK6, PCNA, PCOLCE, PCOLCE2, PDCD6, PDE9A, PDZRN3, PLBD1, PLGRKT, PLN,
PLPP3, PLS3, PMEL, PMEPA1, POLR2L, POSTN, PRKCB, PSMB8, PTP4A3, RAB25, RAMP1, RBM34, RCAN1, RCAN2, RGS5, RNF130, RPS4Y1, RPS6KA2, S100A7, S100B, SCG2, SELENOW, SERPINB6, SERPINE2, SERPINF1,
SFTPA2, SIRT3, SLC12A7, SLC16A1, SLC26A2, SLC4A4, SLIRP, SMTN, SNRNP25, SORBS1, SORBS2, SPARC, SPARCL1, SPINK5, SPRY1, SRC, SRPX, ST14, ST3GAL5, STAT3, STAT5A, STEAP1, STK39, SV2A, TBC1D16,
TIMP3, TM4SF1, TMC5, TMEM47, TNFAIP6, TPM2, TSPAN8, TSPO, TUBB2A, TUBB3, TUBB4B, UNC13B, VWF, WFDC1, WWTR1, XRCC6, ZNF423, ZNF589, ZSCAN18

Down-regulated or lower (247):
LCP1, CYP1B1, FGFR2, VPS28, XPO7, SMC1A, DSE, PTGER4, HOXC6, ARNT2, EIF2AK3, OSBPL10, DIO1, HPD, DHRS2, PPOX, PDGFC, IL32, SLC38A1, NCF2, PCK2, TES, PALLD, UGT2B15, LRRC8D,
ABHD4, SERPINB5, KRT7, PCDH9, TXNIP, HERPUD1, CCR2, IRS1, HBB, GOLGA4, TNFRSF10B, C4BPB, ATG14, DST, MAP7, PAK1, RAB29, SLC30A1, CTSB, TRPS1, LTF, GNAS, RIN2, CFD, MAGEA6,
GCLM, IKZF1, SLC12A8, TIMM9, AOX1, ACTB, WIPI1, TDO2, F13A1, FCN1, PBK, IL6, S100A8, SUSD4, SEC24D, SGPL1, ENTPD4, SUCO, EEF1A2, WBP2, SGK1, IRF9, SEMA3C, DENND1B, SLC38A2,
SERPINA6, TGFBI, ALOX5, PLXNB2, COL4A5, CXCL5, G6PD, XPOT, CD70, GSTA1, APBB2, HCK, DNAJA3, AHSP, FOXA1, HMOX1, ABCA12, RNASE2, AQP3, IL15, FBP1, PON3, QPRT, TBC1D9, SLC7A7,
MYRF, PFKM, RAD23B, ENPP1, HSPA13, ASNS, GATA3, GCH1, SSX1, MARCKS, TLE4, ALDOB, RTN2, SCGB2A2, CD55, KRT18, TFF1, IFI30, IGFBP2, PSAT1, S100A9, BASP1, SLC2A1, MT1X, PPBP,
DNAJB1, LIPG, PAN2, SLC24A3, MID1IP1, S100A11, SHMT2, FRY, HSPA6, GAB2, TNFSF10, AKR1C1, DPYD, PRDX2, TPD52L1, KYNU, HBD, MSLN, TSPAN13, RRM2, DDIT4, DNAJC12, TCN1, UCP2, TPD52,
SLC33A1, TACSTD2, LY75, SETD5, TNNT1, SCUBE2, MT1F, SYT1, CLGN, DUSP5, CYP4F3, MAGEA12, ASS1, PHGDH, GOLT1B, EDEM1, KRT8, SERPINA1, EFHD1, SEL1L, PLXNC1, UPK1B, E2F2, CA2, MGAT2,
SGCE, TBL1X, PSAP, SYCP2, UGT2B28, CD86, CD40, SERPINA5, SLC31A2, WT1, MNDA, CCN1, CXCL10, ATP8B4, SCN3A, HSPA1A, DNAJB9, VAMP8, ESR1, NUAK1, PAWR, NTRK2, ATP2B1, GALNT7, KRT23,
BMP7, ALCAM, CLIC2, CLIC4, SLC7A11, TFAP2C, MAGEA3, PLAC8, LRIG1, ANXA3, GUSB, EVI2A, CNOT4, ITK, SERPINA3, MAGEA1, CLU, UBE2E1, CYB5R1, MCL1, CHST2, CFB, DNAJC6, AMMECR1, BLVRB,
CD163, CHGB, EPB42, NRCAM, CPS1, TPBG, SRGN, CST3, LY6E, AMIGO2, L1CAM, SUPV3L1, DCPH1, TRIB3, LRIF1, WWC1, GYPA, MKNK2, SLC4A1, CSTA, ALAS2, MICB
